Organism: Mus musculus
Source: Enrichr library TF Perturbations Followed by Expression
Set type: genes differentially expressed after knockdown, knockout, mutation or overexpression of the named gene
Resource: http://www.ncbi.nlm.nih.gov/geo/

Up-regulated or higher (115):
Tlr9, Ppa1, Ago4, Zfpm1, Fgl1, H1f10, MT2A, Ang, Tubb2a, Fgb, Selenop, Angptl1, Tfap2e, Id3, Lrg1, Arid5b, Itih3, Col18a1, Itih4, Syn1, Errfi1, Enho, Cdk5r2, Hpx, Slc22a12,
Cbr1, mt-Nd4l, Fth1, Tat, Igfbp2, Sqstm1, Grin2d, Serpina7, Rpl7a, Apoe, Tpt1, Foxh1, Drc10, Tsc22d1, Cth, Slc25a19, Gstm1, Rnase4, Ahsg, Apom, Khsrp, Sult1e1, Gstm3, Apoa2, GULOP,
Nnmt, Rusc1, Ass1, Mid1ip1, Rdh12, Tm7sf2, Rpl37a, Oaz1, Cbs, Agt, Sts, Ttr, C3, Gnmt, H2bc12, Lbp, Gc, Slc4a9, Hp, Ggt6, Vtn, Abcb11, Hpd, Mat1a, Elovl3,
Rpl5, Il5, Nrn1, Cox17, Rpl8, Hsf1, Rps14, H2bc1, Ptms, Fbxo2, Ctsl, Lars2, Csad, C8b, H2bc14, Ambp, Foxq1, Aldh1b1, Defa3, Dexi, Raver2, Gstp1, Smagp, Cd5l, Rbp4,
Tmsb4x, Tagln, Dnajc12, Igfbp1, Fgg, Ptprz1, G6pc1, Tfam, Slc25a25, mt-Co2, Klf2, Ddi2, C4b, Cyp39a1, Alb

Down-regulated or lower (382):
St3gal5, Bhmt2, H3f3b, Chchd2, Hint1, Avpi1, Cox5a, Tdo2, Smlr1, Creb3l3, Hsd11b1, Ppara, C1qbp, Aatk, Ppp1cb, Pgrmc1, Ndufs5, Gpt, Pdcd6, Atp5mk, Plg, Plpp3, Slco2b1, Hal, Egfr,
Mgst1, Ubc, MARC2, Rplp2, Maob, Hibch, Cyp7b1, Sec14l4, Aqp8, Itgb5, Inmt, Afm, Taldo1, Mcm10, Pgm2, Iscu, Nudt7, Ftcd, Hebp1, Atp5pf, Serpinc1, Uroc1, Ttpa, Mbl2, Ndufa9,
Rpl3, Cpt1a, Acaa2, Nudt9, Atp5f1c, Mgll, Naxe, Aldh1a1, Cox4i1, Oxnad1, Uqcrc1, Rps27a, Ndufa13, Adk, Serpina6, Sdhb, Hspa5, Ech1, Acadm, Angptl4, Tmprss6, Uqcrc2, Hgfac, Eci2, Pgk1,
Gbe1, Rnf125, Tspan31, Rps29, Rpl12, C8a, Ddt, Fabp2, Abcg2, Apoc2, Nat8, Upb1, Bphl, Etfa, Dhrs7, Lmf1, Aldob, Cd81, Uqcr10, Fbp1, Ndrg2, Aspg, Sqor, Creld2, Polr2l,
Apob, Pigt, Herpud1, Cryz, Ifi27, Adipor2, Junb, Etfb, Cmbl, Dnajc19, Immp2l, Asgr2, Esd, Ndufa2, Rarres2, Pipox, Rgs16, Bbox1, Glo1, ADH1A, Txndc17, Apoa5, Prxl2a, Aldh3a2, Akr1a1,
Rps12, P4hb, Hsd17b4, Romo1, Arsa, Nr1h4, Ctsz, Hadh, Atp5mf, Upp2, Tmt1b, Acat2, Hsd17b10, Ndufs4, Rps23, Serf2, Tmbim6, Agpat3, Neat1, Sec14l2, Sucnr1, Pmpcb, Mlycd, Apoc4, Gys2,
Abhd14b, Syvn1, Psma5, Ghr, S100a10, Thrsp, Atp5pd, Slc47a1, Sephs2, Fads2, Cox7b, Acox1, Acsl5, Rpl38, Phyh, Pygl, Gcdh, Cyp2e1, Cox6c, Hyi, B2m, Lect2, Phb2, Aurkaip1, Cat,
Vdac3, Dgat2, Sil1, Slc25a5, Ubb, Dynll2, Suclg1, Cyb5a, Aadac, Mdh2, Hmgn2, Bola3, Grhpr, Gstz1, Pafah2, Scp2, Apoc3, Dmgdh, Comt, Nme2, Sirt3, Echdc2, Mrpl51, Rps7, Prodh2,
Slc37a4, Elovl5, Rps27, Urod, Por, Atp5mc3, Mtarc1, Hagh, Apof, Rpl23, Reep6, Uqcrq, Decr2, Man2a1, Sdr42e1, Sem1, Hspe1, Eva1a, Aldh2, Sod2, Eci1, Cisd1, Marchf8, Ttc39c, Coxfa4,
Coasy, Rgn, Plin2, Manf, Hspd1, Pzp2, Sec61g, Slc38a3, Sc5d, C8g, Rida, Mrpl12, Phyhd1, Spp2, Cebpb, Cox8a, Hsd17b13, Mknk2, Edf1, Slc27a2, Adh5, Echdc3, Slc25a47, Acot13, Pebp1,
Ndufs3, Atp5f1b, Gsta3, Ptgr3, Ehhadh, Atp5f1e, Dbp, Slc16a2, Gcgr, Gpc1, Hmgcs2, Mpc1, Acsl1, Acat1, Bckdhb, Ndufs6, Psmb4, Pex16, Mst1, Hint2, Pdia3, Agmat, Pxmp2, Tmem19, Ephx2,
Vnn1, Cpt2, Got2, Nipsnap1, Uqcrfs1, Bhmt, Abcd3, Paox, Pgam1, Bnip3, Tm4sf4, Aldh1l1, Eif3h, Kng1, Cox6a1, Krt18, Ndufc2, Bri3, Hsp90b1, Bcl6, Rpl17, Ndufs1, F11, Nr1i2, Eif1,
Snap47, Fdx1, Msrb1, Pecr, Igf1, Krt8, Abcc3, Asgr1, Tmed9, Pex11a, Sardh, Abcg5, Uox, Mtss1, Ak3, Mthfs, Arg1, Prodh, Echs1, Dpys, Retsat, Cst3, Acsm1, Serp1, Qprt,
Pcbd1, Rsrp1, Hsd17b11, Gamt, Hmgcl, Hacd3, Ndufa5, Fah, Ndufa1, Psmb10, Ndufa7, Hsd17b2, Hadhb, Sec61b, Atp5f1a, Bdh1, Slc27a5, Ndufb9, Rpl36a, Selenbp1, Gckr, Ndufb8, Lonp2, Ccs, Mmd,
Insig2, Khk, Perp, Rpl9, Gpt2, Ndufb3, Morf4l2, Aldh6a1, Aacs, Rplp1, Slc25a10, Gpx4, Cox5b, Lpin2, Grb7, URAHP, Pomp, Azgp1, Clstn3, Gabarapl1, Proc, Rps27l, F2, Dbi, Tor1a,
Park7, Acsm3, Sult1a1, Ugt2a3, Saa2, Hspa8, Glrx5

Gene list: RORA KO MOUSE GSE23736 CREEDSID GENE 1154
Study: GSE23736
